# Evaluation Cisplatin-Induced Injury Kidney GSE145085 1

Organism: Homo sapiens
Source: Enrichr library RNAseq Automatic GEO Signatures Human
Set type: genes differentially expressed between conditions of a GEO RNA-seq study

Up-regulated or higher (250):
FAS FILIP1L ZBTB38 TMEM144 ERVV-2 F11R MMP7 CYBA ELF1 TMEM40 ARHGAP29 S100A9 SLC9D1 CRB3 A2M TNFRSF10A ABCA12 PTPRQ SPP1 TACSTD2 CD9 CD24 HSPB8 PAMR1 RERG
ANXA1 SCIN PTPN3 CTSC PATJ CST2 LEPROT ESRP1 EFNA1 GPR143 PLAAT4 LLGL2 SYNGR2 ARPC1B AP1M2 IER3 DLK1 XKR4 COXFA4L3 MYOZ1 GPNMB MDM2 UNC13C NRG3 NIPAL2
SLC41A2 P3H2 TTC39A FABP3 S100A10 CALCA CPNE8 TENT5A WFDC2 CTSB VWA1 UGCG GALNT14 SQSTM1 SUSD1 CAV1 RIPK2 PDLIM1 NPFFR2 PTBP3 RETREG1 MT1E RBPMS SGMS1 SDC4
CXCL5 ANXA3 LITAF S100A11 CSTB ITM2B LIF CPM BLNK TMEM176A MFSD1 F2RL1 MB CHN2 C2 IQGAP1 LTBR MRS2 CIMAP3 WDR49 SPATA18 ABHD11 ARRDC4 AMIGO2 OR2I1
NECAB1 LAMB1 TES BHLHE40 DNAH5 QPCT SQOR HLA-C GBP3 PLOD2 BRI3 PRKCQ ZC3H12A GDF15 NFKBIA NCOA7 OPTN SBSPON TMEM266 KRT19 COBLL1 CD59 PAPPA PIK3AP1 MAGI2
AHR TNFRSF12A PRUNE2 UBD ADGRF1 MFAP3L CCPG1 OSBPL3 ACP5 ACP3 RHOC FXYD5 MYOF TJP2 AGPAT2 PROS1 MITF CITED2 C12orf75 TNFRSF10D CD2AP TAP1 LRG1 TNFSF10 KRT17
PIEZO1 TNFRSF10C MYO6 ALDH1A3 HIF1A CTTNBP2 ARHGAP8 CCL2 SAT1 ITGA1 IL32 ITGAV MAL2 MYH15 NFKBIZ UACA NCEH1 IL1R1 RRAD ME1 BAX SIM1 CLDN16 PLA2G4C PPIC
GBA1 TAGLN2 ELOVL7 IRF6 TRIB1 RCAN1 YBX3 CCN1 SLC19A3 ARHGEF28 CD151 SGK1 CPEB2 LAMC2 DCDC2 TFPI2 OCLN RGS14 PRRG1 ELF3 VAMP8 TIMP1 CEBPD STAP2 CST3
HSPA12A SERPINB9 BICC1 HLA-DMB EDA2R CDS1 MFSD6 S100A16 TNFRSF10B CXCL16 HAVCR1 DCBLD2 KRT8 ACSM3 C1QTNF3 AIF1L PHLDA3 MVP ARAP2 ANXA4 TRIM22 ST3GAL6 RHEX STAT1 CDKN1A
HKDC1 VMP1 RAB25 MGP DDB2 EVA1A F2R S100A6 PAX8 LAMA5 XBP1 CLDN6 STX3 OGFRL1 PPP1R1A ZNF385B REEP5 FRMPD2 HLA-E THSD7A HEXB UNC5CL ADGRF2P ICA1 RAB3IP

Down-regulated or lower (250):
SRGAP3, EBF1, LRTM1, NR2F1, SEPTIN4, DOCK10, NCKAP5, OLFM1, H4C9, GRIA1, AMPH, MSTN, COL14A1, SYBU, SOX2, SIX1, SNCAIP, DPP10, LRRC4, NTF3, CCDC136, PAK3, PNMA2, PRKCB, SCN3A,
RP1-34B20.21, PAX3, RUNX1T1, SCD, PAX7, OCA2, TMSB15A, CACNG4, MOXD1, THSD4, ACAT2, FBN3, H4C14, H2BC6, CLEC3A, CNGA3, STMN3, CNTNAP3B, INSM1, FRZB, NEUROG1, MAP2, PCDH8, LRRTM3, H2BC11,
VAT1L, KLHDC8A, EBF3, ABAT, H4C13, NRXN1, BIRC5, ZIC3, RGS8, C5orf58, IGLON5, EFNB3, DCX, LMO3, ISM1, SLC1A3, VSTM2L, PGA5, GDAP1L1, CA14, P2RY1, GLRA2, NPY2R, NFIA, ADD2,
ST6GALNAC5, H1-3, H2BC14, PCDH15, H3C8, PREX1, H3C6, SOX5, INA, GRID2, ZIC1, IGF1, SLC4A8, KIF5A, LRP1B, BRINP1, PDGFRA, MEOX1, WNT1, H3C3, CRABP1, TBX3, FIBIN, PTPRZ1, ASB2,
EGFEM1P, GABRA5, RFX4, UBE2QL1, ZEB1, PIMREG, POU3F2, ST18, POU3F4, GDF7, HIC1, TMPO, ETV1, DKK1, CHODL, PPP1R17, ROBO3, MARCKS, NWD2, FAT3, RAB38, TTYH2, NTRK2, TMEM47, ST8SIA1,
AXIN2, B4GALNT4, H2BC10, RASSF2, OLIG3, ELAVL4, CDH7, TUBB2B, DGKB, DPYSL5, BTBD17, MAP6, RASL10B, TCF4, H1-5, GAP43, NGFR, H3C2, MMRN1, RCOR2, SKP2, EFS, H2BC18, TMEM132B, LRP8,
H2AC21, TAFA5, SLC15A3, MEIS1, GPC2, H3C14, H2BC7, PCDH18, SEPTIN3, NHLH2, FAM181A, DCN, APCDD1, H2AC11, CCNB2, ASTN1, CACNG7, CENPE, IGSF9, STRA6, SLC1A2, GABRB3, PTN, AFF3, TMTC2,
GPM6B, EBF2, NSG1, COL25A1, H2AC4, H2AC12, GAS1, CLMP, SPOCK3, PDE4B, MEX3B, CENPF, DCC, KIF5C, KIF15, H3C10, ADCYAP1R1, CDCA7, JAM2, TAGLN3, BCAT1, FZD10, CELF3, GPSM2, NSG2,
NELL2, CBX2, VWC2, MPPED2, GDF10, HHIP, H2BC13, AGTR2, SYT16, PAX6, IGFBPL1, FLRT2, CHL1, ZIC4, PDE1A, MDFI, H3C11, SLC16A14, TOX, SHC3, LIX1, EPHA3, TTYH1, H2AC13, DRAXIN,
WNT3, MEIS3, DLL3, CSRNP3, PCYT1B, H2BC8, RHBDL3, H3C15, DCHS2, HIF3A, ZIC5, CENPV, LY6H, H4C2, CNTNAP3, FZD3, H3C7, CTNNA2, GNG2, SYT2, ELAVL2, ATOH8, NRXN3, TPBG, ARK2C

Study: GSE145085
